Organism: Homo sapiens
Source: Enrichr library LINCS L1000 Chem Pert
Set type: genes differentially expressed after treatment with a drug or compound
Resource: https://clue.io/

Up-regulated or higher (27):
JPT2, CCL11, PTPN22, HLA-DRA, ADH5, BTF3P11, STK10, CDC20, DPT, YME1L1, ALDH4A1, LOX, ABCE1, SLC27A3, ABL1, BHLHE40, GUCY1B1, APMAP, UTP25, CLASP2, CACYBP, ELP4, APOE, ENPP1, CDC14B,
DTX2, FRS2

Down-regulated or lower (15):
- ARHGDIB (Rho GDP dissociation inhibitor beta)
- ATP5MJ (ATP synthase membrane subunit j)
- HESX1 (HESX homeobox 1)
- GPATCH3 (G-patch domain containing 3)
- DAXX (death domain associated protein)
- KXD1 (KxDL motif containing 1)
- KLF3-AS1 (KLF3 antisense RNA 1)
- EN2 (engrailed homeobox 2)
- STAT5B (signal transducer and activator of transcription 5B)
- BRCA2 (BRCA2 DNA repair associated)
- STX4 (syntaxin 4)
- COA1 (cytochrome c oxidase assembly factor 1)
- ARTN (artemin)
- ITGB5 (integrin subunit beta 5)
- IMPG2 (interphotoreceptor matrix proteoglycan 2)

Gene set: CPC005 MCF7 24H-thioridazine hydrochloride-10.0
